Gene list: etofenamate-7327
Species: Homo sapiens
Database: Harmonizome dataset CMAP Signatures of Differentially Expressed Genes for Small Molecules
Set type: small molecule perturbation
Association: gene-small molecule associations by differential expression of gene following small molecule perturbation
Measurement: gene expression by microarray

Increased expression (100):
ACSBG1, ACTA1, AK2, ALS2CL, ARTN, ARVCF, B4GALT6, BBS9, CABP2, CACFD1, CALD1, CASP1, CBL, CDC42, CDKN1C, CEACAM5, CHN2, CLCN7, CTNS, CYP2W1, CYP4F11, CYSLTR1, DCLK2, DHRS2, DMC1,
DOCK5, DVL2, EDA, EVA1B, EVI5, EXO5, FLT3LG, FOXG1, FSHB, FYB1, GCNT1, GPR137, GPR157, GRK2, H2AC13, HCN2, HLA-DMB, IGL, IKZF1, IL1RN, ING2, INPP1, ITGA2, ITPR2, KRT17,
LINC03124, LTB4R, LY6G6C, MAFF, MFGE8, MICAL3, MSI1, MST1, MTA1, NCOR2, NDRG3, NF1, NF2, NFX1, NR3C1, NRF1, PADI1, PAX5, PDE6B, PLA2G3, POLR1HASP, PRPF18, PXN, RASAL2, RBFOX1,
RGS12, RND1, RO60, RPLP2, RUNX1, S100A9, SAA4, SCGB2A2, SNAPC2, SPON1, TFF2, THSD4, TMEM212, TMPRSS2, TNK1, UPF3A, UTY, VPS37A, ZBTB17, ZC3H7B, ZNF516, ZNF614, ZNF710, ZNF783, ZSCAN12

Decreased expression (100):
AAAS, ACSS3, ANXA2P3, APBB3, ARMH3, BAG4, BCL11B, BCOR, C14orf93, C9orf40, CAPG, CDKL3, CEMIP2, CENPQ, CEP97, CHAC1, CHML, CLCF1, CPOX, CRBN, DCP1A, DDIT3, DDX54, DNMBP, EAF2,
EDEM2, ERCC4, ETAA1, EYA2, FIP1L1, FKBP10, GMPPA, GPC3, HMOX1, HOXC13, HSD17B1, IFT56, JADE1, JUNB, KDM5C, KDM8, KLF7, KLHL21, KMT5A, LAMB3, LIG4, LOC730101, LRCH3, LRRC37A2, LRRC49,
MATK, MBTD1, MFSD11, MFSD12, MNS1, MTMR12, NBEAL2, NDST2, NEK11, NPY1R, PCDHB8, PCNX4, PCSK7, PGP, PHC1, PI4KA, PIM2, PIP5K1C, PRKAB2, RGL2, RP2, RPL13P5, RPUSD2, SCML2, SLC4A2,
SMPD2, SPATA2L, SRD5A3, SSBP3, STARD13, TAGLN, TAOK1, TARP, TGDS, TKFC, TMEM209, TMEM62, TRPC4AP, UBQLN4, ULBP2, VGF, WDR76, ZFYVE16, ZNF141, ZNF227, ZNF253, ZNF329, ZNF571, ZNF767P, ZSCAN26
